MUSTN1
Homo sapiens, CM4AI KOLF21J CRISPRi Gene Perturbation Atlas, Harmonizome

Up-regulated genes (296):
ABCB1, ABCC9, ABHD1, ACADM, ACKR5, ACOT7, ACR, ADAT3, AGBL4, AGR2, AGXT2, ALOXE3, ANKRD2, APOL6, ARHGAP29, ARSA, ASXL1, ATF6B, ATOH7, BAHCC1, BARHL2, BCR, BGN, BIN1, BRINP1,
BTN1A1, C1orf141, C2orf78, C3orf22, C5AR2, C6orf47, CA5A, CACNG2, CAMK2A, CARD18, CASS4, CBX8, CCDC177, CCND2, CD22, CD300A, CD52, CD93, CDCA4, CFAP65, CHKB, CHRNB2, CHRNB4, CHST1, CLDND1,
CNTF, CPNE4, CRIP1, CSF3, CTNNBL1, CTPS2, CWH43, CYB5D2, CYP26B1, CYS1, DAO, DENND4B, DEPDC7, DEPTOR, DGAT2L6, DHRS2, DIO1, DIS3L2, DNAH12, DUSP8, EFHB, ELP5, EN1, ESPN, ESRP1,
ETV2, FAM131B, FAM91A1, FBXL22, FBXO36, FBXO39, FGF4, FGFBP1, FIBIN, FKBP1C, FNDC7, FOXN4, FOXR1, FOXRED1, FSTL1, FXYD3, GAA, GALNT12, GBP3, GBX1, GCKR, GDPGP1, GET4, GGT5, GGTA1,
GH1, GH2, GIPC3, GJA3, GLRA1, GORASP1, GPAT3, GPR146, GPR45, GPR62, GPR75, GRM2, GTF2A1L, GUCY2F, HBG2, HECW2, HES4, HJURP, HMGB4, HRH4, IDI2, IFIT2, IL17B, IL2RB, IL36G,
INSM1, IRX5, ITGB7, ITPKA, ITPRIPL1, IZUMO1, IZUMO3, JAG2, JARID2, KCNA6, KCNS1, KIF19, KLHL35, KRT86, LCNL1, LCT, LDHC, LDLRAD1, LENG9, LIPH, LOC124904542, LOXL4, LRRN4CL, LSAMP, LST1,
LTC4S, LY6G6D, MAB21L1, MAP3K6, MBOAT4, MCMDC2, MED11, MEF2C, MEIG1, MFSD6L, MLLT3, MMP12, MYCBP2, MYH13, MYO7A, MYZAP, NACA2, NAPSA, NELL1, NFYA, NGFR, NKX2-5, NLRC3, NMUR1, NPIPA5,
NPPA, NR4A3, NREP, NSMCE2, NT5E, NUDT18, NWD2, OLFML1, OPRM1, OR14A16, OR2A14, OR2A5, OR4D1, OR52N5, OR7D2, ORAI1, PAGE4, PCDHB10, PCDHB11, PCDHB7, PCDHGB4, PCMTD1, PDYN, PDZD9, PHOX2A,
PHYHIPL, PIAS2, PITX3, PLCG1, PLGLB1, PNPLA1, PODNL1, POSTN, PPP1CA, PRLHR, PRRC2A, PSMC2, PTGFR, PTH1R, PTPRK, PXT1, RAB36, RAB7B, RAD54B, RAMACL, REN, RHCG, RHPN2, RIMBP2, RPS6KA3,
RSAD2, RUMY3, S1PR5, SAMD11, SAMD7, SCN10A, SCN3B, SEC23B, SEC24B, SEC24C, SHISA8, SI, SIGLEC11, SIGLEC15, SIRPB2, SIX2, SLC22A11, SLC22A9, SLC26A1, SLC28A1, SLC2A7, SLU7, SMPD2, SNAI2, SPATA20,
SPINK4, SQOR, ST6GALNAC1, SULF1, SYT15, SYT5, TAF9B, TAFA3, TAL2, TBX20, TCAP, TCOF1, TDRD3, TDRD6, TEC, TEKT1, TEKT3, TEX53, TGM3, TGM4, TGM6, TM4SF1, TMEM102, TMOD1, TP63,
TPRX1, TRIM25, TRIM72, TRIM73, TTBK1, UBE2C, UCP3, UTS2R, VPS4A, VWC2L, WDR93, WFDC13, WFDC6, WFDC8, ZBTB16, ZBTB40, ZFP36L2, ZNF10, ZNF436, ZNF8, ZNF804B
